Organism: Homo sapiens
Source: Enrichr library RNAseq Automatic GEO Signatures Human
Set type: genes differentially expressed between conditions of a GEO RNA-seq study

Up-regulated or higher (250):
ZNF394, DDX21, CCDC47, RP11-231C14.4, CDKN1A, DNAJB2, CD68, VPS39, FBXO38, KIFBP, IFFO1, SAFB2, AMH, GADD45B, ZNF384, PPP1R13B, STC1, LTBP2, PHKG2, SERPINB7, FBXL3, SF3B4, DHX9, ZKSCAN5, PRPF38B,
KLF5, JUN, ZNF227, RSL1D1, DDA1, ACSL3, ZBTB40, HCFC1, RFX1, MEPCE, PPRC1, USP32P1, NOL8, KPNA5, HLA-DQA1, TSR1, TNRC6A, GNL3, BRD2, PFKFB3, POM121C, SH3BP5L, FLNC, AKAP8, ZBTB11,
ZCCHC8, MAP1LC3B, MBD6, PDPR, DCBLD2, NR4A1, SART3, SLC3A2, UPF1, MT-ATP6, CLASRP, DIDO1, CHD2, NEMP1, ASTN2, POLR2A, CACTIN, PER1, EP300, UBAP1, AARS1, WDR75, SYNJ1, ZCCHC14, WBP11,
EIF4G1, ASNS, PTBP1, ZNF304, RBBP6, NOLC1, ZNF721, KLF4, RND3, AMMECR1L, ATP6V0C, CCDC137, BCLAF1, TRIB1, RLF, UBAP2L, GCNA, MT-ND2, ATF3, TUBB3, JMJD6, DEDD2, NOP56, SON, ERRFI1,
DAGLB, FOSB, CTCF, PYGM, SACK1G, FSCN1, TXLNA, MIPOL1, SRSF2, BLOC1S6, CASC3, SMG5, SIRT1, NOL6, CALR, SMCR8, SLC38A7, NOP2, SURF6, RSRC2, PEG10, POFUT1, TFRC, GABPA, PCNX1,
FERMT3, PSAP, SRSF6, ZNFX1, COX19, ZNF317, SRSF3, NBPF19, RAD21, GOSR1, SNIP1, PSAT1, ILF3, AKAP12, NPIPB11, ZNF473, ZSCAN25, CCNL1, FLNA, PLRG1, HINFP, SESN2, SF3B2, KDM3A, DNTTIP2,
RBM4, MCOLN1, RBM22, SMG7, ASXL1, PCF11, TRA2B, HSPA9, PDCD11, HNRNPM, GNL2, CDKN2AIP, CCDC144A, PPP1R15A, SLU7, SLC4A2, BUD31, ZSWIM8, UBA1, CBX4, ATXN7L3, TRMT6, AGAP6, ZZEF1, PRPF4,
WDR82, TRA2A, LSG1, CARMIL2, POLE3, MYH3, TNXB, NPIPB5, INO80, BCOR, LUC7L3, ATF4, RRN3, NOP58, GOLGA2, CCDC97, NKIRAS2, KCTD5, CCNT2, IQCN, TIMM44, DMPK, NMT1, SLC9A1, NPIPB3,
TXNL4B, FUS, RNF40, SPEN, KLHL21, TWNK, TSPYL2, RHOB, CHERP, EGLN2, SERTAD1, SKIL, ENTR1, SBDSP1, TAOK2, SRRT, DDX24, YTHDC1, DNAJA1, DDX5, TRAPPC2L, EIF5, ZFAND5, AIRIM, TMEM45A,
SFPQ, PLEC, C6orf62, NBPF12, TMEM222, EIF3B, HEXIM1, DDX42, NBPF14, PLK2, PES1, SF1, SBDS, EFNB2, ELOA, MIDN, DDX39A, IDS, BZW1, NXF1, MED26, SUPT5H, GET4, NR2F2, MKNK2

Down-regulated or lower (250):
MYOF, FDPS, MAP3K14, TPT1, HSPG2, VPS13D, RPS10, DIAPH3, CEP192, TPM1, TWF1, GPI, TUBA1B, AP3B1, TBC1D1, PHLDA1, MAP2K5, MIB1, TNKS, ADGRG6, TTC28, LMAN1, GAPDH, ZNF542P, BPTF,
NBAS, NCAPD2, HIP1, AP3S1, ITGA6, RNF213, AGO2, PBX3, SQSTM1, LVRN, TRIP12, ANTXR2, MYO9B, EPG5, CIT, WDR11, PCNX4, SEPTIN9, SYNE1, SASH1, RCOR1, CFDP1, EMP1, R3HDM1, CYBRD1,
KMT2C, IGF2BP2, FDFT1, SLC4A7, KDM4B, PFKP, COG5, EEF1A1, TDP1, MTA1, SVIL, ARHGEF28, CCNG1, RPL26, RPS3, DMXL2, PTK2, CDO1, ACSL4, VCL, PAWR, PBRM1, HNRNPA1, LPP, TDRD12,
WDR1, RBL2, RPL17, FARP1, BUB1, NT5E, RPL7, ANKRD1, INSIG1, HJURP, CEP250, NIN, TMEM123, MTRNR2L8, NRDC, DYNC2H1, RPS6, ANK2, FOSL1, MGLL, GMPS, DLG5, LRBA, SMARCA1, HSP90AA1,
ITGB1, AFAP1, MSI2, NAP1L1, PKP4, CPM, CAPZB, NECTIN2, AFF1, EIF4G3, AKT1, AXL, MTRNR2L1, GLDC, CRY1, PATJ, STK4, CKAP5, EGFR, BRWD1, TTC7B, GOLGA4, SPECC1L, PCSK5, BEX3,
SCD, ANKRD20A5P, HMGCS1, MTRNR2L12, TOM1L2, HIPK2, PPP3CA, OPTN, EXOC2, DDAH1, SMC5, TBC1D5, SALL3, PTPRF, TBCD, FADS1, HBS1L, KIAA1671, VDAC2, STXBP5, LRP5, TUBB, STAU2, ARFGEF1, PLAU,
HERC4, ATN1, SCRN1, HMGA1, EEF1B2, TRIO, DST, HMGN1, RPS4X, SIPA1L3, ADGRB1, CNPY3, ANKIB1, AFF4, DOCK1, KTN1, CPNE8, ZHX3, PLCB4, ELOVL5, DOCK7, LDHB, TNK2, ANXA6, CABIN1,
MAP4K4, MGAT5, HSP90B1, ACACA, SEPTIN6, SND1, PACS1, MT-CO2, SIPA1L1, CBX5, CCN1, TOPBP1, RFLNB, SOD1, MOK, UNC13B, SUPT3H, SUGP2, PABPC1, DNM2, RRM2, PARD3, AFDN, SERPINE1, PTGES3,
PAPOLA, ERC1, DARS1, QKI, STRBP, TCF12, ITPR2, MAST2, LRRK1, KCNMA1, UBE2A, RPL7A, CHEK1, DRAP1, CDK6, RO60, CCDC88C, CLIP2, TMEM117, MTRNR2L6, NCOA2, PTPRK, MGAT4B, NEDD4L, ARID1B,
CCDC88A, ANLN, MACF1, GLUD1, MAP4, MAPKAP1, PGAP1, PRKCA, PCBP2, SYNE2, LRP6, AC010970.2, FCHSD2, ASPM, VIM, DLG1, NPM1, ACOT7, FAF1, SLC20A1, TCEA1, CUX1, TTC3, RACK1, SRPK1

Gene set: Kimat1 Hif1A-As2 Silencing Rna-Seq GSE124628 1
Study: GSE124628
